Organism: Homo sapiens
Source: Enrichr library LINCS L1000 Chem Pert Consensus Sigs
Set type: genes differentially expressed after treatment with a drug or compound
Resource: https://maayanlab.cloud/sigcom-lincs/#/Download

Up-regulated or higher (240):
IRF1, FLNA, PPP2R3C, PEG10, PTP4A2, ALCAM, ABCA5, SOX11, LAPTM5, ROBO1, CLGN, FCMR, EVL, MSMB, FGG, PARVA, PRC1, WWTR1, PBX3, TM4SF1, STK17A, LCP1, ACTG2, SMC1A, SLC39A6,
SEPHS1, CDC20, FRS2, CTSW, NEFH, LUM, EPB41L4B, SLC4A4, HLA-DQB2, TCIRG1, CDKN1C, SNX10, SYNM, SLC25A32, TUBB2B, MAGED2, LMNB1, PLOD2, CAPRIN2, STEAP1, COL9A3, MARCKSL1, TMSB15A, TPM2, SERPINA7,
RET, SNX7, CHST11, SIK1, SPEN, PRF1, TSPAN8, GBP1, SPINK1, PLEK, MAGEA6, KLRK1, LSP1, G3BP1, LYZ, KLK12, ZNF185, IL10RA, AK1, FNBP1, HLA-DQA1, ADA2, BACE2, WDR1, KANK2,
TNNC1, TBC1D9B, LCN2, TNS3, E2F5, APOD, TUBB2A, ORM1, ANXA6, AHSG, CXCL10, ATP2A3, ACSM3, LGALS3BP, COCH, DMAC2L, KLK11, RARRES2, STAT1, DPYSL3, GNB1, PLXNC1, GPR37, LTB, CTNND2,
TGFB1, TPD52, SERPINF1, BIRC3, MB, A2M, RHOBTB3, COL3A1, TFRC, CCL5, TPM4, ACTC1, FHOD3, GZMA, GZMH, MMP12, ANXA3, FN1, PRKCA, DLK1, NBL1, NCKAP1L, ADGRG6, ACAT2, APOC1,
PARM1, ITIH2, NKG7, CYB5R2, CKB, CAPG, C1QB, PPP1R3C, PDZD2, GREB1, KLHL23, NNT, NID1, MEIS2, RHOH, PUF60, YME1L1, GREM1, MBNL1, INAVA, ZNF532, SERPINB9, AGTR1, AP3S1, CCNE2,
AGPAT5, PLAT, ENPP2, SCUBE2, CALB1, FGL1, FGB, SUPV3L1, SRC, LPL, ATP8A1, ACP5, RAD21, SH3BGRL, TTC3, GNPTAB, SERINC5, CEACAM7, MDK, FABP5, REEP5, KYNU, IDH2, PCDH9, FGA,
TARP, ODC1, NDN, PGK1, GANAB, BPHL, TTC39A, CD8A, COL1A2, SERPINB1, ALB, PCP4, DUSP22, FXYD6, ARPP19, MOCOS, SINHCAF, BSPRY, PRPF4, JADE3, IL2RG, WLS, FPGS, PALLD, CXCL11,
MCM5, UGDH, TMX4, MAP4K4, AGR2, CXCL13, ZNF589, FBP1, BOP1, GPC3, PTGDS, TF, HSD17B6, LGALS1, PHLDA2, CXCL9, AMIGO2, CHD7, MAGEA3, AMBP, NR2F1, ATAD2, GRB14, TMEM158, CCDC47,
CELSR1, PBK, C1QA, PLAAT4, PPP1R14B, PJA1, APOH, CYC1, HMGB2, DMXL1, AFP, PRKCB, LRRC15, PPP1R13B, LSM2

Down-regulated or lower (249):
AAMDC, ABHD4, ACE2, ACKR3, ACSL1, ACVR1B, ADAM9, ADAMTS5, ADAT1, ADIRF, AHCYL1, AHR, AKAP12, ALDH1A1, ALDOA, ANXA1, APOLD1, AQP1, ARHGAP29, ASB13, ASPN, ATF3, AZU1, BDH2, BHLHE40,
BMP2, CALM3, CAMKK2, CBX6, CD163, CD36, CD55, CD93, CDKN1A, CEACAM6, CES2, CFD, CFI, CHIC2, CIAO3, CLC, CLCN3, CLDN10, CLDN5, CLEC11A, CLEC2B, CLEC3B, CLNS1A, CRK, CSNK1E,
CST3, CXADR, CXCL14, CYP1A2, DAB2, DCPH1, DDIT4, DMBT1, DSG3, DYNC2LI1, ECM1, EDN3, EFEMP1, EIF1AY, EIF5, ELANE, EMP1, EMX2, ENPEP, ENTPD1, EPHA3, EPS8, EREG, ETHE1, F13A1,
F2R, FAM107A, FAM13A, FBXO9, FBXW7, FKBP5, FOXG1, GABARAPL1, GCLM, GNG11, GPNMB, GPX1, GYPC, HDAC9, HEBP1, HMGCS1, HMOX1, HOPX, HSPB8, HTR2B, ID1, ID4, IFT57, IGFBP5, IL1R1,
IL6R, INPP1, IPCEF1, ITGBL1, JAG1, KCNJ16, KCTD12, KDM5D, KIAA0753, KIF3B, KLF4, KLF9, KLHL21, KRT23, KRT7, LARP6, LDB2, LPAR6, LRRFIP1, LSM1, MAFB, MAFG, MAOA, MAP3K7CL, MED1,
MEF2C, MFAP5, MGAM, MGP, MITF, MME, MMP19, MPO, MRTFB, MS4A3, MT1E, MT1F, MT1G, MT1M, MT1X, MTCL1, MXRA5, MYH10, MYOF, MYRIP, NCALD, NELL2, NQO1, NRGN, NRN1,
NSFL1C, NTRK2, P4HTM, PAK1, PCSK5, PDCD6, PLIN2, PLPBP, PLTP, PLXNB1, PLXNB2, PMAIP1, POLR1C, PPL, PRG2, PROCR, PRR15L, PRTN3, PTH2R, PTPRN2, RAB11FIP1, RAB13, RAPGEF2, RASA4, RBKS,
RETREG1, RGCC, RGS5, RIPOR2, RNASE1, RNASE2, RPIA, RPS4Y1, RRAGC, RSF1, S100A8, S100A9, SAP30, SCGB1D2, SCGB2A2, SCPEP1, SDC4, SECTM1, SEZ6L2, SFRP1, SFXN3, SGK1, SIRPA, SLC17A7, SLC1A1,
SLC1A3, SLC26A2, SLC30A1, SLC3A1, SLC7A11, SLC7A8, SLFN12, SMAD1, SMAD3, SMARCD3, SNX13, SORBS2, SPARCL1, STATH, STK39, STX3, SULT1A1, SULT1A2, SV2B, SYBU, SYT1, TAX1BP1, TBC1D4, TENT5A, TJP2,
TKT, TLR2, TLR4, TMBIM1, TMT1A, TOB1, TPSAB1, TPSB2, TRAPPC6A, TSC22D3, TXNDC9, TXNIP, TXNL4B, TXNRD1, VCAN, VDR, VEGFA, WSB1, ZC3HAV1, ZKSCAN1, ZMAT3, ZMYND8, ZNF365, ZNF91

Gene list: SJB-shh-31
